Gene set: KCNH1
Species: Homo sapiens
Database: Harmonizome dataset LINCS L1000 CMAP CRISPR Knockout Consensus Signatures
Description: potassium channel, voltage gated eag related subfamily H, member 1. Voltage-gated potassium (Kv) channels represent the most complex class of voltage-gated ion channels from both functional and structural standpoints. Their diverse functions include regulating neurotransmitter release, heart rate, insulin secretion, neuronal excitability, epithelial electrolyte transport, smooth muscle contraction, and cell volume. This gene encodes a member of the potassium channel, voltage-gated, subfamily H. This member is a pore-forming (alpha) subunit of a voltage-gated non-inactivating delayed rectifier potassium channel. It is activated at the onset of myoblast differentiation. The gene is highly expressed in brain and in myoblasts. Overexpression of the gene may confer a growth advantage to cancer cells and favor tumor cell proliferation. Alternative splicing of this gene results in two transcript variants encoding distinct isoforms. [provided by RefSeq, Jul 2008] (NCBI Entrez Gene Database, 3756)
Link: https://ncbi.nlm.nih.gov/gene/3756
Set type: gene perturbation
Association: gene-gene associations by differential expression of gene A following perturbation of gene B
Measurement: gene expression by L1000 assay

Increased expression (250):
SPINK1, SIRT3, TM4SF1, SPRR3, RASA4, GNAS, ZMIZ1, PPP2R5E, ADAM10, ADGRL2, TIMP3, MGP, EMP1, CAPRIN1, EXOC5, SNX7, CEACAM6, LAMB1, PRKCA, GAB2, HSPA1A, GRK5, KPNB1, CD55, NCOA2,
PMM2, NEDD9, ARG2, NCK1, HACD3, RGS5, TLE4, DSG3, TMPRSS11E, NNT, FGFBP1, MSLN, CNOT4, DHRS2, MECOM, SPRR1A, FRS2, SPRY1, NDNF, LYPD1, ATP9A, PCDH9, CTSE, ITGA6, DAPK1,
PHACTR2, BMP2, MAP2K5, CEACAM5, PLS3, WNK1, EIF5B, SPRR1B, LMAN1, MN1, SPRR2B, SMARCC2, TGFBR3, CTSZ, CCN2, RTN4, DLD, MALL, ZWILCH, NCOA3, CLIP1, DYNLL1, CUX1, PLN, GLS,
KIF5B, AFF1, AKR1C2, EML4, CLINT1, RANBP2, MYH11, EHD3, AGAP1, USP47, TACC1, DUOX2, AHCYL2, TACC2, TLR4, IVL, RAB1A, CFI, CADM1, MEX3C, PGGHG, MTUS1, RNF111, AKR1C3, MMP2,
HECA, MRTFB, PTGER4, MFAP4, PKP1, RAB23, REG1A, MET, CD93, LRRFIP1, FNDC3A, CEACAM7, SLC16A4, HIPK3, MAST4, PHIP, GAREM1, GNAQ, THAP9-AS1, TGFBR2, FBLN1, KDM5D, STK26, TCERG1, VWF,
FNDC3B, CREB3L2, DDR2, CITED2, TRIM44, PPL, RNF44, ENAH, ZMYND11, ID1, FYN, MARCHF7, FZD6, MBNL2, SRSF1, ANKRD17, ZEB2, CDA, DCTN4, RFX5, ME2, SCARB2, TAOK3, PCDH17, EIF6,
DPP8, BTBD3, MBOAT2, OPN3, TENT5A, RNF128, ANKRD11, AKAP7, FLRT3, ANXA3, SPATA20, AKR1C1, MPZL2, CCL14, AKR1B10, ADNP, SLIT2, CDH17, ANKS1B, CLEC2B, TBX2, PRSS3, AUTS2, EIF1AY, ATXN7,
SMAD7, APOLD1, TSC22D2, CBX5, THSD7A, MLXIP, SERPINB5, YIPF5, NIPBL, GBP2, FGFR1, ACTR2, ELL2, GASK1B, BCAT1, HSPB8, UBA6, DSC2, PLCXD1, USP10, TENM3, BAZ2A, INAVA, NUMB, BRD4,
AREG, FBXW11, ZBTB16, KTN1, CDV3, JAK1, GDE1, CA12, AP3D1, BTG2, ZNF281, LGALS4, SCAMP1, IGFBP6, SERINC1, MTMR11, KPNA4, PNMA2, MED13, TSC2, PIAS1, VPS13C, EPB41L3, VPS28, POLR3E,
ADM, IDH3A, FBXO21, KLF5, GATA6, JMJD1C, NAPG, CD320, AKAP13, ARFGEF2, SKIC3, CFD, SCAF11, INPP4A, PCSK1, UNC13B, GMCL1, DNAJC10, RBMS1, OSBPL10, POU2AF1, PAM, CALD1, KLF7, MBOAT7

Decreased expression (249):
SCGB2A2, SCGB2A1, SCGB1D2, EIF5A, LGALS1, IFI6, LTF, MLPH, CRIP1, KRT7, DLK1, CLU, F3, ALCAM, PIP, C1orf115, CNPY3, H1-2, KRT19, MYBPC1, EMP3, IGFBP2, TMSB15A, PRPS1, MT1F,
XIC, AZGP1, BASP1, MT1G, ISG15, P4HA1, ANXA6, MB, APMAP, CYBRD1, PUF60, IER2, GPX1, ODC1, PSMB9, NUTF2, HNRNPL, ABCG2, GRB7, MSMB, DCXR, ZBTB18, SCAND1, TFF3, SERPINF1,
MMP9, UCP2, MEF2C, SLC43A3, CST6, SERPINB6, TMEM14B, NDUFB7, MT1E, SERPINB9, GSTO1, CHST15, CD86, FASN, ARPC4, GREB1, TUBB2A, CYBA, SDF2L1, SERPINA1, CD36, RGS10, PRMT1, PROM1, CD9,
DHRS7, KMO, ASRGL1, SNHG32, MDK, NMU, FST, GNG4, GUK1, AK4, EFHD1, APOC2, CLDN8, TRIB2, NKX3-1, HEY1, TOR3A, TAPBP, SLC25A11, BIRC3, RAMP1, TCTA, PLAAT4, GMPR, MT1X,
ARG1, GPM6A, GSTZ1, SERPINA3, APOC1, EYA2, PTGES, CP, BIRC2, HHEX, MRPS2, CLIC1, COG2, POLR2I, COCH, NHS, WNT5A, DDT, MLF1, BIRC5, CETN2, CST7, CLGN, MRPS16, UROD,
GAD1, NSDHL, AADAC, CRIP2, MS4A1, EMC3, GCHFR, SLC44A4, SOX9, AP2S1, NVL, EPHX1, CUTA, CAPG, KRT23, H2AC25, MMP11, NEFH, RNASE2, SLC22A4, PLEK, BCL2L1, RTN2, SECTM1, AHCY,
TIPRL, CHMP4A, IGF1, IFI27, BAD, CENPX, POP7, AMMECR1, CHN2, FTH1, SLC5A6, PLIN2, BBOF1, PEG3, NXT1, NDP, MARCKSL1, PLAT, MT1H, GALC, HCRT, PADI2, BIK, MT1HL1, SDHAF3,
NCALD, MRPL57, CDC20, EDF1, PRG2, AP1M2, DCLK1, SETMAR, SIVA1, COL4A5, TFR2, LSM4, C3, SNCA, PHLDA2, CALML5, AKR7A2, LGALS3, TRAF4, TRMT2B, CDH1, PLA2G7, MRPS10, UGCG, TFF1,
HMGN2, SLC15A2, SAT1, ATP7B, ETFB, GSTT1, SMARCD2, TRIM8, HMGB3, EPAS1, PCK1, CREB3L1, ATXN1, SLC1A1, CD48, RNF167, THY1, TXNL4B, CD83, S100A14, ITIH2, POLE2, RANBP1, ZNF124, SLC47A1,
SYNGR2, SERHL2, AKR1A1, ACTL6A, POLE3, STEAP1, SPCS3, SLC25A16, HSD11B1, ATOX1, FMO1, PSAP, BCL11A, PSME1, GLRX5, ANO1, MFAP2, VEGFA, PPIE, PDLIM3, AHSP, PAK1IP1, NNMT, IGFBP4
